cyproheptadine-5340
Homo sapiens, Harmonizome dataset CMAP Signatures of Differentially Expressed Genes for Small Molecules

Set type: small molecule perturbation
Association: gene-small molecule associations by differential expression of gene following small molecule perturbation
Measurement: gene expression by microarray

Increased expression (99):
- DDIT4 (DNA damage inducible transcript 4)
- PDE4DIP (phosphodiesterase 4D interacting protein)
- PMAIP1 (phorbol-12-myristate-13-acetate-induced protein 1)
- ZNF16 (zinc finger protein 16)
- PPP1R15A (protein phosphatase 1 regulatory subunit 15A)
- ULBP2 (UL16 binding protein 2)
- IFIT2 (interferon induced protein with tetratricopeptide repeats 2)
- ERO1B (endoplasmic reticulum oxidoreductase 1 beta)
- SLC39A7 (solute carrier family 39 member 7)
- PHLDA1 (pleckstrin homology like domain family A member 1)
- DDIT3 (DNA damage inducible transcript 3)
- ZNF428 (zinc finger protein 428)
- SMAD3 (SMAD family member 3)
- SLC7A11 (solute carrier family 7 member 11)
- AHI1 (Abelson helper integration site 1)
- DUSP4 (dual specificity phosphatase 4)
- JPT2 (Jupiter microtubule associated homolog 2)
- SMG7 (SMG7 nonsense mediated mRNA decay factor)
- ESR1 (estrogen receptor 1)
- ZNF573 (zinc finger protein 573)
- SLC6A8 (solute carrier family 6 member 8)
- JUN (Jun proto-oncogene, AP-1 transcription factor subunit)
- ZHX3 (zinc fingers and homeoboxes 3)
- ELF4 (E74 like ETS transcription factor 4)
- GAS2 (growth arrest specific 2)
- GEM (GTP binding protein overexpressed in skeletal muscle)
- ZNF37BP (zinc finger protein 37B, pseudogene)
- EAF2 (ELL associated factor 2)
- TTLL3 (tubulin tyrosine ligase like 3)
- HLA-J (major histocompatibility complex, class I, J (pseudogene))
- OASL (2'-5'-oligoadenylate synthetase like)
- SLCO4C1 (solute carrier organic anion transporter family member 4C1)
- MTF1 (metal regulatory transcription factor 1)
- IGLJ3 (immunoglobulin lambda joining 3)
- PLK3 (polo like kinase 3)
- GDPD5 (glycerophosphodiester phosphodiesterase domain containing 5)
- ONECUT2 (one cut homeobox 2)
- ARTN (artemin)
- CHAC1 (ChaC glutathione specific gamma-glutamylcyclotransferase 1)
- NFRKB (nuclear factor related to kappaB binding protein)
- SAT1 (spermidine/spermine N1-acetyltransferase 1)
- SPRY2 (sprouty RTK signaling antagonist 2)
- SNAPC2 (small nuclear RNA activating complex polypeptide 2)
- KLHL24 (kelch like family member 24)
- LMNB1 (lamin B1)
- TTLL5 (tubulin tyrosine ligase like 5)
- GLYR1 (glyoxylate reductase 1 homolog)
- ADM (adrenomedullin)
- RGS2 (regulator of G protein signaling 2)
- DUSP10 (dual specificity phosphatase 10)
- PDLIM7 (PDZ and LIM domain 7)
- MAOB (monoamine oxidase B)
- BMP4 (bone morphogenetic protein 4)
- F11R (F11 receptor)
- PAWR (pro-apoptotic WT1 regulator)
- NF2 (NF2, moesin-ezrin-radixin like (MERLIN) tumor suppressor)
- HSPA6 (heat shock protein family A (Hsp70) member 6)
- KLF4 (KLF transcription factor 4)
- CACTIN (cactin, spliceosome C complex subunit)
- EGR1 (early growth response 1)
- ZNF589 (zinc finger protein 589)
- DUSP1 (dual specificity phosphatase 1)
- CALU (calumenin)
- NR4A2 (nuclear receptor subfamily 4 group A member 2)
- ELOVL5 (ELOVL fatty acid elongase 5)
- TNFAIP3 (TNF alpha induced protein 3)
- DNAJB9 (DnaJ heat shock protein family (Hsp40) member B9)
- CGA (glycoprotein hormones, alpha polypeptide)
- FOS (Fos proto-oncogene, AP-1 transcription factor subunit)
- NR4A1 (nuclear receptor subfamily 4 group A member 1)
- KLF6 (KLF transcription factor 6)
- ITFG2 (integrin alpha FG-GAP repeat containing 2)
- BCL7A (BAF chromatin remodeling complex subunit BCL7A)
- HMGCS1 (3-hydroxy-3-methylglutaryl-CoA synthase 1)
- NKX3-1 (NK3 homeobox 1)
- TRIM25 (tripartite motif containing 25)
- IFIT1 (interferon induced protein with tetratricopeptide repeats 1)
- CNNM2 (cyclin and CBS domain divalent metal cation transport mediator 2)
- PLEKHF1 (pleckstrin homology and FYVE domain containing 1)
- ARC (activity regulated cytoskeleton associated protein)
- ISG20 (interferon stimulated exonuclease gene 20)
- LMF2 (lipase maturation factor 2)
- ATF3 (activating transcription factor 3)
- EPOR (erythropoietin receptor)
- TMED7 (transmembrane p24 trafficking protein 7)
- GADD45A (growth arrest and DNA damage inducible alpha)
- DXO (decapping exoribonuclease)
- CTBS (chitobiase)
- MAFF (MAF bZIP transcription factor F)
- TNFRSF11B (TNF receptor superfamily member 11b)
- KAZALD1 (Kazal type serine peptidase inhibitor domain 1)
- RNF39 (ring finger protein 39)
- ZBTB48 (zinc finger and BTB domain containing 48)
- HMOX1 (heme oxygenase 1)
- MTCL2 (microtubule crosslinking factor 2)
- TAP1 (transporter 1, ATP binding cassette subfamily B member)
- APOE (apolipoprotein E)
- FKBP5 (FKBP prolyl isomerase 5)
- PLAUR (plasminogen activator, urokinase receptor)

Decreased expression (100):
ABCB7, ABCC6, ABLIM3, ANKEF1, ANKZF1, ANXA2P3, ASB8, B4GALT2, BCKDHA, BCKDK, BDH1, BTF3P12, C9orf40, CA2, CAMKMT, CCNJ, CDK5RAP2, CDR2L, CEBPA, CMTR1, COQ8A, CPT2, DCUN1D2, DDX31, DNAJC24,
DYNC2H1, EFHD2, EHHADH, ETAA1, EVL, EYA2, FAM50B, GFOD2, GLI3, GPR19, GRAMD4, GTF2H3, GUSBP3, HMGCL, IFI6, IFITM1, IGFLR1, ITPKC, KATNBL1, KLHL36, LIAS, LIG1, LYPLA2P1, LZTR1, MAMLD1,
MAPK12, MBOAT2, MCM3AP-AS1, MED15, MFSD11, MPPED2, MTG1, MYBBP1A, NALF2, NDE1, NLK, NPFFR1, OGDH, P2RY2, PCSK7, PCYOX1L, PFKM, PILRB, POLR3F, POMGNT1, POP1, PRRG1, PTCD2, PTPRU, RASSF1,
RHBDF2, RNF121, RNF31, SEC61A2, SECISBP2, SH3BGR, SLC67A1, SUOX, SUSD6, TARS2, THAP1, THBS3, TRAF5, TTF2, TWNK, TYK2, YRDC, ZBED1, ZNF180, ZNF219, ZNF227, ZNF408, ZNF721, ZNF787, ZNF839
